pempidine-2172
Homo sapiens, Harmonizome dataset CMAP Signatures of Differentially Expressed Genes for Small Molecules

Set type: small molecule perturbation
Association: gene-small molecule associations by differential expression of gene following small molecule perturbation
Measurement: gene expression by microarray

Increased expression (98):
A4GALT, ACSL6, ADGRE1, ALDH1A3, APOBEC3G, ATP10B, B4GALT6, BCAS3, CACNA1G, CACNA2D1, CACNB1, CEP250, CLTA, CLU, COL10A1, COPE, CREBZF, CYP2A6, CYRIA, CYRIB, DEFA4, DNAJA4, DRD2, ELOVL5, ELSPBP1,
EML2, ERG28, FABP3, FBXL2, FCN2, FXYD2, GRM1, GSTT4, H3C8, HPGD, HSPB3, IFIT5, IQSEC1, IRX4, ISG20, KCNA6, KCNAB1, KIFC3, LAMP3, LINC00652, LMF1, MAPK8IP1, MECOM, MMP14, MNMIP1,
MNX1, MTMR8, MXD4, MYOM1, NCLN, NDRG2, NFKB2, NNAT, NR4A1, OR7E24, PDE10A, PDGFB, PDK4, PKNOX2, PLCH1, PLD1, PLSCR4, PRSS53, PSG1, PXDC1, RBFOX1, RDX, REC8, RIN2, RPL18,
SCNN1A, SEMA4G, SIN3B, SKAP1, SLC35D2, SLC45A2, SORBS3, SPRR2B, SPTB, SPTBN1, SPTLC2, SYN2, TBX6, TBXT, TMEM140, TMOD1, TNFAIP1, TNIK, UCP1, UTS2, VEGFA, ZC3H7B, ZFHX2

Decreased expression (99):
- ACP6 (acid phosphatase 6, lysophosphatidic)
- ADAMTS5 (ADAM metallopeptidase with thrombospondin type 1 motif 5)
- ADGRG2 (adhesion G protein-coupled receptor G2)
- AFDN-DT (AFDN divergent transcript)
- ANAPC2 (anaphase promoting complex subunit 2)
- APH1B (aph-1B gamma-secretase subunit)
- APOBEC2 (apolipoprotein B mRNA editing enzyme catalytic subunit 2)
- BATF (basic leucine zipper ATF-like transcription factor)
- BICRA (BRD4 interacting chromatin remodeling complex associated protein)
- CAMK4 (calcium/calmodulin dependent protein kinase IV)
- CAPN15 (calpain 15)
- CBL (Cbl proto-oncogene)
- CCNT1 (cyclin T1)
- CD320 (CD320 molecule)
- CD37 (CD37 molecule)
- CDA (cytidine deaminase)
- CDKN1A (cyclin dependent kinase inhibitor 1A)
- CEP295 (centrosomal protein 295)
- CIAO3 (cytosolic iron-sulfur assembly component 3)
- CST3 (cystatin C)
- CTRL (chymotrypsin like)
- DCAF13 (DDB1 and CUL4 associated factor 13)
- DDN (dendrin)
- DEF8 (differentially expressed in FDCP 8 homolog)
- DGKG (diacylglycerol kinase gamma)
- DOLK (dolichol kinase)
- EEF2KMT (eukaryotic elongation factor 2 lysine methyltransferase)
- EIF5A2 (eukaryotic translation initiation factor 5A2)
- FBXW4P1 (F-box and WD repeat domain containing 4 pseudogene 1)
- FOSL1 (FOS like 1, AP-1 transcription factor subunit)
- G6PD (glucose-6-phosphate dehydrogenase)
- GALK1 (galactokinase 1)
- GNL3LP1 (G protein nucleolar 3 like pseudogene 1)
- GPR22 (G protein-coupled receptor 22)
- GRPR (gastrin releasing peptide receptor)
- H1-4 (H1.4 linker histone, cluster member)
- HERC3 (HECT and RLD domain containing E3 ubiquitin protein ligase 3)
- HMGB3P1 (high mobility group box 3 pseudogene 1)
- HP1BP3 (heterochromatin protein 1 binding protein 3)
- IGF2BP2 (insulin like growth factor 2 mRNA binding protein 2)
- KCNS1 (potassium voltage-gated channel modifier subfamily S member 1)
- KCTD20 (potassium channel tetramerization domain containing 20)
- KCTD7 (potassium channel tetramerization domain containing 7)
- KPNA5 (karyopherin subunit alpha 5)
- LIMS2 (LIM zinc finger domain containing 2)
- LIN7A (lin-7 cell polarity scaffold A)
- LRFN4 (leucine rich repeat and fibronectin type III domain containing 4)
- MAK (male germ cell associated kinase)
- MDM4 (MDM4 regulator of p53)
- MOSPD3 (motile sperm domain containing 3)
- MPP3 (MAGUK p55 scaffold protein 3)
- MRPS34 (mitochondrial ribosomal protein S34)
- MVD (mevalonate diphosphate decarboxylase)
- NCALD (neurocalcin delta)
- NCS1 (neuronal calcium sensor 1)
- NKX3-2 (NK3 homeobox 2)
- OR1D2 (olfactory receptor family 1 subfamily D member 2)
- PADI2 (peptidyl arginine deiminase 2)
- PCDHGA10 (protocadherin gamma subfamily A, 10)
- PDE6H (phosphodiesterase 6H)
- PGM3 (phosphoglucomutase 3)
- PGP (phosphoglycolate phosphatase)
- PLA2G15 (phospholipase A2 group XV)
- PLCD1 (phospholipase C delta 1)
- PLP1 (proteolipid protein 1)
- POLL (DNA polymerase lambda)
- PRICKLE3 (prickle planar cell polarity protein 3)
- PRKAB2 (protein kinase AMP-activated non-catalytic subunit beta 2)
- RAB3IL1 (RAB3A interacting protein like 1)
- RBM42 (RNA binding motif protein 42)
- RNASEL (ribonuclease L)
- RNF126P1 (ring finger protein 126 pseudogene 1)
- RPL23AP32 (ribosomal protein L23a pseudogene 32)
- SCAMP5 (secretory carrier membrane protein 5)
- SCRN3 (secernin 3)
- SLC12A8 (solute carrier family 12 member 8)
- SLC20A2 (solute carrier family 20 member 2)
- SLC38A12 (solute carrier family 38 member 12)
- SSBP3 (single stranded DNA binding protein 3)
- STK25 (serine/threonine kinase 25)
- TAB1 (TGF-beta activated kinase 1 (MAP3K7) binding protein 1)
- TAF15 (TATA-box binding protein associated factor 15)
- TESK1 (testis associated actin remodelling kinase 1)
- THEM6 (thioesterase superfamily member 6)
- TMA16 (translation machinery associated 16 homolog)
- TMEM254 (transmembrane protein 254)
- TNFRSF13B (TNF receptor superfamily member 13B)
- TNFSF9 (TNF superfamily member 9)
- TRAF2 (TNF receptor associated factor 2)
- TSPAN14 (tetraspanin 14)
- UBIAD1 (UbiA prenyltransferase domain containing 1)
- VSIG10 (V-set and immunoglobulin domain containing 10)
- WNT16 (Wnt family member 16)
- ZBTB10 (zinc finger and BTB domain containing 10)
- ZBTB22 (zinc finger and BTB domain containing 22)
- ZNF219 (zinc finger protein 219)
- ZNF34 (zinc finger protein 34)
- ZNF606 (zinc finger protein 606)
- ZNF668 (zinc finger protein 668)
